Organism: Homo sapiens
Source: Enrichr library L1000 Kinase and GPCR Perturbations
Set type: genes differentially expressed after knockdown, knockout, mutation or overexpression of the named gene
Resource: https://clue.io/

Up-regulated or higher (300):
WWP2, PPY2P, XAB2, PCDH11X, COL19A1, TBX1, THRA, SHH, CHRNE, IDUA, MORC1, GAS8-AS1, LINC03124, CACNA1G, PSG1, KDM4A, ADAMTS12, SZT2, ALX4, TRAK1, DOCK5, RNF32, SLC25A6, MC4R, DGCR6L,
PLEKHH3, RPS4X, FCGR1A, NUDCD3, DTNA, ADAM18, EPS15L1, PRO2964, MAU2, RRP9, RBM26, SEC14L3, GPR107, REPS1, SIGLEC8, LINC00588, FAM186A, FNDC11, STK25, TRABD, TBC1D2B, ETV3, NACA2, TRIM29, DAGLA,
MYT1, NCDN, KIF25-AS1, NDUFA2, SUGP1, TLL2, MAGOH2P, SOX30, EEF1A2, LOC257152, SYCP1, CDH20, HCG4B, SARDH, PRICKLE3, P2RX2, OR10J1, ESS2, OR7E24, TTYH1, IGHA1, ADAMTS13, FETUB, TNFRSF10D, EEF1G,
SH3PXD2A, FAM13C, PPP1R37, ACTG1, PABPC1, RPS6, NCOR2, N4BP2L2-IT2, PLA2G2E, PPIAL4A, MCM3AP, RPL13A, TREH, ZNF79, RPL7, S100G, NR2C2, TEX41, RAG2, PEX16, CTAGE11P, PLPPR3, KRT32, PRDM11, MGAT3,
INSR, SLC5A4, RPLP2, SACK1E, CRACDL, SSTR1, LOC400084, RARS2, ZNF205-AS1, NOL12, SNTG2, GLP2R, NOVA2, NXPH4, LY6G6E, PCDHGB6, UPF1, RAI1, SIRT5, TNR, LOC100130331, SPATA2, DCTN1, CNTN5, CCR10,
KIF25, KCNJ14, FGF21, AGTR2, HTT, GPR75, CCDC33, MCOLN1, GGA1, FLJ20712, WRNIP1, TMPRSS15, PTH1R, MRTFA, POU4F3, KXD1, RPS12, TNFRSF4, EDRF1, PHF2, CAPN9, KDSR, INSL6, PGP, AVPR2,
OR10H2, CTIF, PIWIL2, ZBTB7A, OR7C1, TRGV5, C22orf46P, AVPR1A, MUSK, NR5A1, PPIA, KLHL1, HTR7P1, PKNOX1, NPY6RP, CALCR, DRD3, USP22, MTMR10, SSX7, TECTA, PPP4R2, EXTL1, CA5BP1, EEA1,
GRTP1, NF2, KREMEN2, MCF2, CMKLR1, CTAGE1, ACTB, PYGO1, NCLN, PAPOLB, SLC66A3, LRIT1, FN3K, S1PR5, H3C6, DNAH17, CLN8, BICRA, POFUT2, PDCD6, DOT1L, RPL11, TRPC5, COQ4, DDX4,
H6PD, MC3R, RECQL5, BTRC, GJA9, LCOR, WNT6, ILF3, LPAL2, OPA3, PRR34, NOX3, SBF1, FUT5, SNAPC4, DNASE1, ZSCAN12, TRMT1, B3GALT5, CSN1S1, RPL34, HIVEP3, KRT19P2, C5AR2, AP4E1,
RAB40A, RGS6, SOCS1, TAOK2, ZNF460, DCAKD, OR2J2, CMKLR2, CLCNKB, GARNL3, SLC34A1, PCDHA6, SLC12A3, GOSR2, PDGFB, DNM2, RPL32, UPK2, CAPN5, VHL, KCNJ9, RNF6, LATS1, SOX1, RPS20,
PAX9, PRDM12, DRD4, MRPS18C, OR10C1, RGS12, WIZ, ATF7, OR2B2, CHRNB3, TMEM238L, TULP2, MSH4, AKAP4, IKZF3, YTHDC1, OTUD7B, HRH4, ASMTL-AS1, RPL23, ECSIT, ARK2N, NLE1, ZNF471, IGLV6-57,
ZNF480, SLC9A8, SLC7A4, PRDM16, MIP, FGF22, SLC52A1, FZD9, HOXD12, GRIA4, GOLGA8G, RNF8, RPL17, LOC100287483, TNNI3K, ERN1, CDKL1, PWP2, DLGAP2, LLPH, SRY, TPT1, LINC01711, NOL10, INTS3

Down-regulated or lower (300):
GNPDA1, TAFAZZIN, VPS8, WASHC5, FBXL6, SULT1B1, GRM8, CTF1, H2BC15, RARB, BMP3, GPR50, KPLCE, HEXB, NCOR1, MELK, CCL16, ELAC1, INSRR, RUNX2, PLAA, NEK2, RC3H2, DCTN2, FGF23,
GABRD, NDUFB6, BFSP1, ILK, LRCH3, C3orf36, GABRG3, RAD51B, MAPK8IP2, CDC42EP2, ADAMTS7, CCSER2, CDK5RAP2, EZH2, CUL4B, VAMP5, CDKL3, ZBTB39, AMELY, ALOX12P2, POLR1E, TPM1, C1GALT1C1, GNS, CNGB3,
APAF1, BUB1, PLK4, BMP8A, MYDGF, DCLK2, WASHC3, TOP3A, C14orf93, AP4S1, REEP2, ACSL6, ANKRD2, KAT8, KIAA0509, SEMA6C, CCDC30, RPN1, NFX1, OSER1, TMEM80, LY6G6D, ICMT, FRAS1, NSL1,
PHTF2, PRODH2, PGRMC1, RCE1, FNDC3A, MKS1, SQSTM1, ANTXR1, TBC1D30, GHSR, ZNF280A, GNRHR, ANAPC13, NUMB, DRP2, STEEP1, TRMT61A, EML4, PHLDB1, GOLGA2P5, UGGT1, ZBTB5, MED20, TMEM212, GGA2,
PRMT8, S100A5, PIGO, RNF2, UBE2D1, MASP1, RAD54B, BCL2, ZMYM4, MMP25, RFX3, LRRN2, TSPY1, IQCK, ZKSCAN3, SUZ12P1, CNNM1, KRT83, CCDC15, ZNF197, TMPO, MYLK, PCDH1, CENPO, MAP3K2,
GK, MS4A2, PHAF1, LRRC75B, MOSPD2, RGP1, IDI2-AS1, ARMCX4, SYPL1, HAUS5, SNAPC3, LOC79999, GOLGA6A, N4BP2L1, PRLH, CREB3, DKFZP434A062, IFT56, ZNF613, MTCL2, KIF15, TRPM8, HOXA3, HLA-DRB6, SLC39A2,
GLE1, PCDHB1, ABI2, ADAM10, CTNNA1, TXNRD1, DNM1, CNTNAP3B, ALOXE3, SGK2, ZNF839, ZSCAN26, FEN1, PTCD1, ADH5, SNED1, L3MBTL1, ZNF287, KCNQ1DN, HOXB3, SEC23A, IKZF4, PPT2, INTS7, EXOC6B,
TNFSF12, OSBPL8, CELSR1, CEP97, DRD2, PPP1R2, PLD2, TBL1Y, MAP3K13, CDHR1, RAMP2, MTMR2, VPS54, SLC26A6, PCBD1, SYDE1, TFAP4, ANAPC1, TBC1D8, NEMP1, GAMT, AMBN, PSMD2, NEDD4, CCKAR,
TRIM25, TTC21B, CAAP1, RAN, NAGPA, KCNAB3, CTDSPL, CTDSP2, PEX1, PCYT1A, PKMYT1, RTEL1, TNK1, GDAP2, STEAP1B, CHAF1A, LILRA3, IFT22, ARHGEF15, FBXW10B, C13ORF41, DHX57, DNA2, AMHR2, IL3RA,
NEUROD4, CEP112, CPNE7, EMILIN2, NDC1, ATF2, CEP68, IQSEC3, CISD1, H2BC11, ESR2, CROCCP3, APTX, BRD3OS, PCLAF, KLHL23, CINP, SRR, ROCK2, DPY19L1P1, WNT10B, PTTG1, FAM182B, PIK3CB, RECQL4,
PTBP3, SIGMAR1, PARP11, MATCAP2, MSH3, KIF24, AKAP5, FAM149B1, OR12D2, NOL6, TBL1XR1, HTR6, CYP20A1, LINC02249, RHEB, OSBPL10, IFNA6, VAC14, ATF7IP, TBC1D15, MTERF3, IQCH, CLTA, SMAD4, ZNF250,
ZNF770, NUP155, PIMREG, MUC8, BLTP3B, ST3GAL2, PLCH1, PAFAH1B1, DNAJB5, PRRG4, MYOZ3, PSMD5, HMGCS1, MRE11, PACC1, H3C11, PPEF1, MBL1P, FANCG, MAPK1, BACE1, POLQ, TRPV6, ABCD4, BRS3

Gene set: MELK knockdown 96h MCF7
